Gene list: geldanamycin-4452
Species: Homo sapiens
Database: Harmonizome dataset CMAP Signatures of Differentially Expressed Genes for Small Molecules
Set type: small molecule perturbation
Association: gene-small molecule associations by differential expression of gene following small molecule perturbation
Measurement: gene expression by microarray

Increased expression (99):
ZNF516, CBS, MANF, BTN3A1, HSPH1, UBR2, ABL2, EDN1, WIPF1, SETX, HNRNPD, IL11, TCP11L1, ZFHX2, DNAJB1, CDH15, ABI3BP, FBN2, PHYHIP, DEPP1, SDF2L1, SCN11A, HERPUD1, HSPB8, TMEM50B,
HYOU1, SEC24D, SIRPG, NCAPH2, PDE4B, SF1, ERP44, POU6F1, DNAJC3, MED25, ALPK3, COPE, OSGIN1, F5, CLBA1, ATP6V0A2, ZZEF1, TGFB2, IFI44, CRELD2, DNAJB4, RGCC, RFPL3, NNMT, STK17B,
SMG7, DGKE, DHRS9, ERO1B, EDRF1, GRAMD1B, CSNK1G1, P4HA2, ZIC3, ADRA1D, SLC7A11, TREM2, ACE2, REEP2, OXTR, HSPA1A, PTPRR, PDE4D, ACTN2, WIPI1, HSPA6, PJA2, CREB3L2, FOXG1, PDIA4,
CTH, HSPA4L, FLOT1, SEL1L, ADCY7, SERPINH1, HSP90B1, VWA5A, LIPG, NUPR1, ZNF165, NR2E3, SPOCK3, PIP5K1A, MATN3, IL7R, MAP1B, DNAJA1, DUSP1, CRY2, SNAP23, HUWE1, PDZD2, ARHGAP28

Decreased expression (98):
- ADAM23 (ADAM metallopeptidase domain 23)
- ANKH (ANKH inorganic pyrophosphate transport regulator)
- ANKZF1 (ankyrin repeat and zinc finger peptidyl tRNA hydrolase 1)
- BATF3 (basic leucine zipper ATF-like transcription factor 3)
- BMP4 (bone morphogenetic protein 4)
- BMPR1B (bone morphogenetic protein receptor type 1B)
- BRIP1 (BRCA1 interacting DNA helicase 1)
- C11orf68 (chromosome 11 open reading frame 68)
- C1QTNF3 (C1q and TNF related 3)
- CCNE1 (cyclin E1)
- CCNE2 (cyclin E2)
- CDADC1 (cytidine and dCMP deaminase domain containing 1)
- CDC25A (cell division cycle 25A)
- CDC7 (cell division cycle 7)
- CDKN1A (cyclin dependent kinase inhibitor 1A)
- CDT1 (chromatin licensing and DNA replication factor 1)
- CENPT (centromere protein T)
- CGREF1 (cell growth regulator with EF-hand domain 1)
- CHAF1B (chromatin assembly factor 1 subunit B)
- CNTLN (centlein)
- CYP27A1 (cytochrome P450 family 27 subfamily A member 1)
- DDN (dendrin)
- DENND2D (DENN domain containing 2D)
- DEPDC5 (DEP domain containing 5, GATOR1 subcomplex subunit)
- DTL (denticleless E3 ubiquitin protein ligase adapter)
- E2F8 (E2F transcription factor 8)
- ERN2 (endoplasmic reticulum to nucleus signaling 2)
- EXO1 (exonuclease 1)
- FAM111A (FAM111 trypsin like peptidase A)
- FBXL7 (F-box and leucine rich repeat protein 7)
- FBXO31 (F-box protein 31)
- FKBP5 (FKBP prolyl isomerase 5)
- FRAT1 (FRAT regulator of Wnt signaling pathway 1)
- GINS4 (GINS complex subunit 4)
- GJC1 (gap junction protein gamma 1)
- GUCY1A1 (guanylate cyclase 1 soluble subunit alpha 1)
- GUCY1B2 (guanylate cyclase 1 soluble subunit beta 2 (pseudogene))
- H3C2 (H3 clustered histone 2)
- HDAC11 (histone deacetylase 11)
- HOXA4 (homeobox A4)
- HOXA6 (homeobox A6)
- HOXB2 (homeobox B2)
- HROB (homologous recombination factor with OB-fold)
- ID1 (inhibitor of DNA binding 1)
- ITGA10 (integrin subunit alpha 10)
- KCNMB4 (potassium calcium-activated channel subfamily M regulatory beta subunit 4)
- KCNS1 (potassium voltage-gated channel modifier subfamily S member 1)
- KCNS3 (potassium voltage-gated channel modifier subfamily S member 3)
- KIAA0319L (KIAA0319 like)
- KLF4 (KLF transcription factor 4)
- LIME1 (Lck interacting transmembrane adaptor 1)
- LRFN3 (leucine rich repeat and fibronectin type III domain containing 3)
- LRP5L (LDL receptor related protein 5 like (pseudogene))
- MCC (MCC regulator of Wnt signaling pathway)
- MCM10 (minichromosome maintenance 10 replication initiation factor)
- MOCS3 (molybdenum cofactor synthesis 3)
- MRM1 (mitochondrial rRNA methyltransferase 1)
- MTA2 (metastasis associated 1 family member 2)
- MXRA8 (matrix remodeling associated 8)
- MYH15 (myosin heavy chain 15)
- NACA2 (nascent polypeptide associated complex subunit alpha 2)
- NDRG4 (NDRG family member 4)
- NOCT (nocturnin)
- NRTN (neurturin)
- OLFML2B (olfactomedin like 2B)
- OR7E156P (olfactory receptor family 7 subfamily E member 156 pseudogene)
- ORC1 (origin recognition complex subunit 1)
- OSMR (oncostatin M receptor)
- PACC1 (proton activated chloride channel 1)
- PFKFB4 (6-phosphofructo-2-kinase/fructose-2,6-biphosphatase 4)
- PIGZ (phosphatidylinositol glycan anchor biosynthesis class Z (Gwada blood group))
- PKMYT1 (protein kinase, membrane associated tyrosine/threonine 1)
- PLA1A (phospholipase A1 member A)
- PLD2 (phospholipase D2)
- PLXNB3 (plexin B3)
- POLE2 (DNA polymerase epsilon 2, accessory subunit)
- POLL (DNA polymerase lambda)
- PRIM1 (DNA primase subunit 1)
- PRKG2 (protein kinase cGMP-dependent 2)
- PTPRS (protein tyrosine phosphatase receptor type S)
- RHPN1-AS1 (RHPN1 antisense RNA 1)
- RIBC2 (RIB43A domain with coiled-coils 2)
- RNF125 (ring finger protein 125)
- SCARA3 (scavenger receptor class A member 3)
- SH2B2 (SH2B adaptor protein 2)
- SLC9A5 (solute carrier family 9 member A5)
- STON1 (stonin 1)
- SUV39H2 (SUV39H2 histone lysine methyltransferase)
- THRAP3 (thyroid hormone receptor associated protein 3)
- TIMM50 (translocase of inner mitochondrial membrane 50)
- TOM1 (target of myb1 membrane trafficking protein)
- TRIM9 (tripartite motif containing 9)
- TRPV1 (transient receptor potential cation channel subfamily V member 1)
- WNT16 (Wnt family member 16)
- ZBED8 (zinc finger BED-type containing 8)
- ZC2HC1C (zinc finger C2HC-type containing 1C)
- ZNF574 (zinc finger protein 574)
- ZNF652 (zinc finger protein 652)
